Organism: Homo sapiens
Source: Enrichr library Disease Perturbations from GEO
Set type: genes differentially expressed in disease samples or models against controls
Resource: http://www.ncbi.nlm.nih.gov/geo/

Up-regulated or higher (358):
HMGN2, SNRPF, TNFAIP6, YWHAQ, RACK1, HMGN1, PGAM1, PPIA, IGKV1OR2-108, YBX3, IGLC7, PCLAF, IGFBP2, MIR1244-3, RPL17, ZFP36, LAPTM5, CXCL2, COL6A3, RLIM, COX6A1, CTSB, IGHV3-48, APOC1, NDUFC2,
CCT2, S100A7, TYMS, COX7B, STRAP, G0S2, GADD45A, IGLV2-11, ANXA1, S100A10, ROBO1, CD74, PLEK, HSPD1, CDK2AP1, CTSA, IGHG1, EIF3L, PSMA1, IER3, CCL18, POLR2J, EIF1, COL1A2, PTGES3,
PLS3, ATP5PF, PI3, S100A9, HLA-DRA, IGLV1-44, NPM1, BEX3, SOD1, UGDH, SNRPD2, MYBPC1, PLAU, SUMO2, HCAR3, ATP5PD, SYNGR2, SFN, RPL35A, HLA-DQA1, MMP2, RPS16, EIF3E, CNOT7, CLDN1,
RPL19, CXCL14, LOC652493, MEST, CD14, SNRPD3, MLIP, RPL10A, MRPL3, CD9, TUBA1B, SERPINE2, UBA52, RHCG, SRGN, IGLV1-40, FAU, RPL18AP3, CYCS, CST4, NME1-NME2, RPS15A, SINHCAF, GSTP1, LUM,
MMP9, XIST, IGK, ALOX5AP, ADM, NAP1L1, IGHG3, TMSB10, ALDH2, PCNP, UQCRH, CLEC2B, TXNL1, PSAP, RPS5, RPS19, KRT6C, RAC1, IGKV4-1, COXFA4, SERPINB5, UBD, PABPC3, NDUFS5, ST6GALNAC2,
QDPR, HINT1, H3-3B, ITM2B, IFI30, RPL37, OAZ1, RPL36A, ATP5MC3, PABPC1, TUBB, NARS1, IGFBP3, CTSH, PRMT1, PSMD14, COL1A1, LAPTM4B, SPARC, IFI27, H2AZ1, LOC100133862, PARK7, BTG1, ARPC2,
RAI14, CHCHD2, UBE2S, ARL5A, ATP1B3, KRT5, IFNGR2, CST1, UQCR11, RPLP0, VDAC2, RBBP8, PSMB5, RPS4X, ATP5F1B, S100A8, PERP, EIF3K, SOX4, C1QA, RPS27L, DYNLL1, S100A2, GPNMB, SGK1,
BTF3, KRT6B, SPRR2B, RPL12, SPRR3, ASPN, IL1RN, NREP, COL5A2, IGHV3-23, PYCARD, CXCL8, RPL9, TOMM7, NDUFA1, PTMAP5, UQCRB, TYROBP, NFKBIA, NDUFB4, GNAS, PSMD8, IGHV4-31, LY6D, NDUFB5,
IGHV1-69, HMGB2, HLA-DQB1, SPINK5, FBL, HMGN3, ISCU, FTH1P5, AKR1B1, H3P6, COL3A1, RPL22, PHB2, HBA1, IGLV2-23, CYAT1, ILF2, TRMT5, GTF2A2, CKS2, IGLL3P, HSPB1, COX7A2, COX6C, RPL4,
RPL27, HNRNPA1P10, ITGAV, DSG2, CCL4, EIF3H, RPL35, RPL24, SPRR1A, INPP1, FN1, PMAIP1, PSMA6, HBB, PKM, COL4A1, IGHV4-59, SDC1, GAPDH, POSTN, RPL26, KRT24, CDK4, FCGR3A, NGRN,
TMEM14A, UQCRQ, CD24, VIM, COX6B1, RPS7, ARPC1A, GZMK, MXRA7, IGLJ3, CSTB, ATP5MG, CCL5, RPL36, FTL, MT2A, GSTO1, MLF2, FABP5, RPS13, MMP1, KRT6A, TFRC, TSPO, RPL6,
PTTG1, MIF, MMP3, HOPX, LOC728825, HLA-A, MMP12, JUP, IGKV1-5, NKG7, MDH1, RPS26, NOP10, BCL2A1, GABARAP, NFE2L2, FOS, NPC2, KRT15, YBX1, GREM1, IGKV3D-15, RPLP0P6, CCL20, SLC25A3,
HLA-DRB5, KRT17, CCL3, RCN2, SPRR1B, COX8A, KRT14, PEF1, LDHB, HLA-DQB2, IGHA2, GPX1, CXCL1, IGKC, ATP5F1A, RAP1B, TMEM258, C1QB, LGALS1, SLC25A6, MMP10, RGS2, SNRPG, CXADR, LAMB3,
DSP, PPT1, NACA, KRT4, FTH1, SPP1, CSTA, CAPG, IL1B, ATP5MF, HLA-DPA1, GJA1, ATF4, GPX4, KRT13, SCPEP1, EPCAM, RPS2, FGFBP1, PFDN5, TNFAIP3, SLC38A1, PTGS2, NME1, UQCR10,
MMP7, ANXA8, PGD, OLA1, TRIM28, CNIH1, CTSK, COX7C

Down-regulated or lower (242):
ACKR1, ACTB, ACTG1, ADAR, ADH1B, ADRA2A, AGR2, AHNAK, AHSA1, ALDH1A1, AMY2B, ANXA2, ANXA5, ANXA6, APOD, APOL1, AQP3, ARCN1, ARHGAP17, ARHGAP45, ATP2A3, AZGP1, B2M, BPIFA1, BST2,
BTN3A2, C1R, C1S, C3, C4A, C7, CALM2, CCL14, CCL19, CCL21, CCL8, CCND3, CD163, CD3D, CD69, CD7, CD81, CFB, CFL1, CLDN10, CLIC1, CLU, CNDP2, CORO1A, CP,
CR2, CRELD2, CSF2RB, CSK, CXCL10, CXCL11, CXCL12, CXCL13, CXCL9, CYP4B1, DAZAP2, DDX60, DENND2D, DLST, DMBT1, DNASE1L3, DPP8, DSTN, DTX4, DYNLT1, EEF1A1, EIF3CL, EIF5A, EPAS1, EVL,
FCGBP, FDFT1, FLNA, FNIP1, GBP1, GBP2, GCH1, GIMAP5, GLUL, GOLM1, GSTK1, HCLS1, HERC5, HERC6, HERPUD1, HIF1A, HLA-B, HLA-DPB1, HLA-DRB1, HLA-E, HLA-F, HLA-G, HLA-J, HSP90AA1, HSP90AB1,
HSPA5, HSPA8, HUWE1, HYOU1, IDO1, IER2, IFI16, IFI35, IFI44L, IFI6, IFIT1, IFITM2, IL2RB, IRF1, IRF7, IRF8, ISG15, ISG20, ITK, JCHAIN, KARS1, KLF2, LAMP3, LAP3, LCN2,
LCP1, LPO, LRRFIP1, LTF, LY6E, MLPH, MSMB, MSN, MTCH1, MUC5B, MX2, MYD88, NEAT1, NOP53, NUCLEOLIN, OAS1, OPHN1, P2RX5, P4HB, PARP12, PDCD6IP, PDIA3, PFN1, PHF11, PIGR,
PIP, PLAAT4, PLAC8, PPA1, PPIB, PRB1, PRB3, PRB4, PRF1, PRH2, PROM1, PRR4, PRSS23, PSMB8, PSME1, PSME2, PTGDS, PTPN6, PTPRC, PTPRE, PTTG1IP, RAC2, RGL1, RHOA, RIGI,
RNASE1, RPL13, RPL21, RPL23A, RPL27A, RPL3, RPL32, RPS14P3, RPS18, RPS23, RPS27, RPS29, RPS3, RPS4Y1, RPS9, RPSA, RSAD2, S100A4, S100A6, SAA2, SATB1, SCGB1A1, SECTM1, SELENBP1, SELL,
SEPTIN9, SERPINA3, SERPINB9, SF1, SLC12A2, SLC44A4, SLPI, SPARCL1, SRSF5, ST3GAL5, STAT6, STATH, TAGLN, TAP1, TAPBP, TCF7, TCIRG1, TCN1, TENT5A, TFF1, TFF3, TM9SF2, TMA7, TMED10, TMEM123,
TMEM131L, TMEM176A, TMEM45A, TMEM59, TMSB4X, TPT1, TSPAN1, TSPAN13, TSPAN8, TUBA1A, TUBB4B, TXNIP, TYMP, UCP2, WARS1, WDR82, WFDC2

Gene list: nasopharynx carcinoma DOID-9261 human GSE13597 sample 808
Study: GSE13597
